# Lymphatic edema C0024236 mouse GSE4333 sample 207

Organism: Mus musculus
Source: Enrichr library Disease Perturbations from GEO
Set type: genes differentially expressed in disease samples or models against controls
Resource: http://www.ncbi.nlm.nih.gov/geo/

Up-regulated or higher (306):
Tnnc2, Dynlt2a3, Uck1, 2310065H11Rik, Alox12b, Oxsm, Cst13, Rab34, Spata32, Mylpf, Mb, Srl, Tlcd4, AA407175, Aatk, GM19818, B3galt4, Slurp2, 1700034J05Rik, Gm4719, Acoxl, Tfb1m, Slc7a3, Zfp703, Mbp,
Zfp821, Nr1d2, Fmo3, Tmem79, Lipt1, Txnrd3, Arfgef2, Dlgap1, Myl1, Tssk3, Actn2, Ctnnbip1, Thoc1, Lrrc8e, Entpd4, Iscu, Slc2a13, Cd46, Ciart, Kdf1, Sis, C77872, D9Ertd167e, Spns2, Rgs14,
Sec14l4, Alox5, Cfap126, Rfpl4, Pck2, Npnt, Isl2, 1700007H22Rik, Slc31a1, Nxph4, Fscn3, Tnfaip3, 4930542C16Rik, 4930560O18Rik, Ints6l, Tmt1a, D13Ertd224e, St18, Desi1, Mboat2, Sycp1, Gpatch2l, Rhox9, Sox7, Ifng,
Pigr, Omt2b, C87414, Lyzl6, Il17d, D2Ertd122e, Wwp2, Acp3, Slc12a4, Egr1, Nuak2, Pnliprp1, Pusl1, Fndc7, Aig1, Ccl20, Prx, 2010203P06Rik, Cyb5d2, Gm5941, Trim35, Bpifb2, Pin1rt1, Ube3d, Tnnt3,
Wnt1, 4930509E16Rik, Fam236f, Wfdc21, Plac8l1, Nt5dc1, Slc5a6, Kplce, Gm11266, Paqr6, Fabp9, 2310014F06Rik, Tcap, Saxo5, Acox3, Ctag2, Tmem218, Dnajc30, Foxa1, Kcne5, Rnf144a, Ntrk1, Il1rl2, Tmed2, Myot,
Flnc, Chd7, Grin2b, Trim62, C2cd2, Slx1b, Crabp2, Selenbp1, C1qtnf4, Cst8, D6Ertd87e, 1700001O22Rik, Topors, Krtap13-20, Lta, Zfp735, Ddx21, Scn4b, Nacc2, D15Ertd30e, Kcnk7, Lif, Cpeb3, Lyrm1, Ltc4s,
Afp, Brdt, Cntn3, Itpkb, Arrdc2, Il12a, Elmo2, Ldlr, Zkscan6, Paxip1, Pcsk6, Usp39, Zfp384, Stard8, Retnla, Cgnl1, Skap2, Ankrd33b, Lmnb2, Angel1, Fbxw5, Atp13a5, DUSP13, Igbp1b, Tmem225,
Bik, Dnah7c, Pax6, Frs2, Elovl6, Slc16a11, Slc6a20a, D3Ertd568e, Tns2, Trf, Atp8a1, Abcc2, Alox12e, Mycl, Cplx1, Zmynd19, Xrcc3, C77027, Rif1, Arhgap29, Pygb, Micall1, Zxdc, Ndufa11, Erich3,
Prl5a1, Tent5b, Tceanc, Cphx1, Fam117b, Ocln, Scd1, Amotl2, Nlrp4b, Csrp3, Asl, Lce1l, Pan2, Nfatc2, Plb1, Pim3, C5ar1, Wdr47, Oosp3, Wnt7a, Rnf223, H19, D10Wsu159e, Tbc1d20, Ccr1,
Hsbp1l1, BC061237, Brinp3, Smg5, Gk5, Pgcka1, Smpd1, Tac1, 2510010E17Rik, 2900022M12Rik, Pde4dip, Aldh3a1, B930053N05Rik, Esr1, Sox17, Defa21, Ccnf, Nbl1, Dppa1, Cfap107, Snhg10, Cts8, Tnni2, Ahi1, Il9r,
1700024K11Rik, Thg1l, Gchfr, Mitf, Pard6b, Foxl2, Mybpc1, Suds3, Nit1, C77068, Vldlr, Cog2, Atp2a1, Mia3, Arl14, Fjx1, Kap, Bglap, Dnm2, Hba-x, Amy1, Krtap13, Rnmt, Hsf5, Scd2,
Cd300lg, 1810030O07Rik, St6galnac2, Nme7, Slc22a7, Dgat2, Tspan9, Slc22a4, Chsy1, Efr3a, Lamc3, Arv1, Serpinb9c, C79927, Prr22, Clec16a, Tsc22d3, Igfbp5, Kctd4, Lelp1, LOC78032, Tcp11x2, Camkk1, Cd160, D15Ertd55e,
Secisbp2l, Rxra, 1700022F17Rik, Fhl1, Srgap2, 6430548M08Rik

Down-regulated or lower (293):
1700006H20Rik, 2010109K09Rik, 4930406D14Rik, 4930533K18Rik, 5530601H04Rik, 5930433N17Rik, Acsl6, Aif1, Alox5ap, Apod, Arhgdib, Asic2, AW112010, B2m, B4galt3, BC048546, Bcl2a1c, Bgn, C1qa, C1qb, C1qc, C1s1, C3, C76411, Cald1,
Caly, Cbr2, Ccdc149, Ccdc167, Ccdc198, Ccdc92b, Ccl4, Ccl6, Ccnb2, Ccr2, Cd14, Cd302, Cd52, Cd53, Cd74, Cdc25a, Cdkn2aip, Cfap206, Cfp, Cgref1, Chil4, Ckmt1, Clec4b1, Clec4n, Clps,
Cnmd, Ccr4, Col5a2, Col8a1, Commd10, Cops9, Coro1a, Cpe, Crym, Csf2rb2, Csta1, Ctla2a, Ctla2b, Ctsz, Cxcl10, Cxcl16, Cyba, Cybb, Cyc1, Cyrib, Cyth4, D5Ertd505e, D7Ertd193e, Dcx, Dnajb5,
Dnajc13, Dnajc16, Dusp26, Dynlt1b, Dzip3, Efemp2, Egfl6, Ehhadh, Eif2ak2, Eln, Ermardl2, Evi2a, F2r, Fa2h, Fam131a, Fbp1, Fcer1g, Fetub, Flot1, Frk, Fth1, Gcg, Gcnt3, Gimap4, Gm10252,
Gm15501, Gm2518, Gm4316, Gpihbp1, Gpr15lg, Gpt2, Gpx2-ps1, H2-Aa, H2-D1, H2-DMa, H2-K1, H2-L, H2-Q5, Hdc, Hpd, Hpse, Hsd17b13, Ifit1, Ifitm1, Ifitm2, Ifitm3, Ifngr1, Igf2bp1, Igtp, Ilkap,
Immp1l, Inpp5a, Irf1, Irf7, Irf8, Irgm2, Itga11, Itgb3bp, Kcnn4, Kdr, Kif5c, Sco1, Klf1, Klhl40, Klk1b5, Krt14, Krt27, Krt33a, Krt34, Krt35, Krt71, Krt81, Krt86, Krtap1-4, Krtap14,
Krtap20-2, Krtap22-2, Krtap4-25, Krtap4-7, Krtap6-5, Krtap8-1, Laptm5, Lcn2, Lgals1, Lgals7, Lgmn, Lima1, Limd2, Lmf1, Lox, Lrp1, Lrrc61, Lsp1, Lst1, Ly6c1, Ly86, Lyn, Lyz2, Mad1l1, Man2b2,
Mapkapk3, Marcksl1, Mfap2, Mmadhc, Mmgt2, Mmp11, Mrpl1, Mrps9, Ms4a6b, Ms4a6d, Myf6, Myh8, Myh9, Mylk3, N4bp2l2, Ncf4, Nherf2, Nt5e, Oosp2, Oxct1, Pah, Palld, Pde8a, Pdzk1ip1, Peg10,
Pgk2, Pglyrp1, Phf11d, Plac8, Plek, Pnp, Rbp7, Ppard, Ppp1r14b, Prap1, Prelp, Prkcz, Psenen, Psmb10, Psmb9, Ptma, Ptx3, Rab39b, Rac2, Reg1, Reg2, Reg3g, Ripk1, Rmst, Rnf122,
Rps29, Rptn, Rpusd3, Rsph9, S100a8, S100a9, S1pr3, Samhd1, Sat1, Selenop, Selenow, Septin10, Serping1, Sh3gl3, Sh3yl1, Slc25a45, Slpi, Snrpe, Snx10, Snx32, Socs7, Spdef, Sprr2a1, Sprr2j-ps, Srgn,
Ssna1, St6galnac4, Stab1, Stat1, Stfa1, Stfa3, Svep1, Sycn, Tap2, Tchh, Tecpr1, Tgfbi, Tgtp1, Timm8a2, Timm8b, Tm4sf20, Tmco1, Tmed9, Tmem176a, Tnc, Lcp1, Trim30d, Trim46, Ttk, Ttc17,
Txndc15, Ubtfl1, Unc93b1, Urah, Usp33, Vcam1, Vsig10l, Wdr18, Wfdc15a, Wfdc18, Xlr3b, Zdbf2, Zfas1, Zfp142, Zfp318, Zfp420, Zfp57, Znrd2

Study: GSE4333
